# ActinomycinD GSE28662 mcf7:283

Organism: Homo sapiens
Source: Enrichr library MCF7 Perturbations from GEO
Set type: genes differentially expressed in MCF7 cells after a perturbation
Resource: http://www.ncbi.nlm.nih.gov/geo/

Up-regulated or higher (9):
CCAR2 RPL23AP32 CAVIN3 EVL LOC649425 GNRH2 DBF4B C15ORF31 TYRP1

Down-regulated or lower (591):
ABCC5, ABL1, ABRAXAS2, ACBD3, ACKR3, ACVR2A, ADNP, ADNP2, ADO, AEN, AKAP8, ALKBH1, ALMS1, AMD1, AMIGO2, AMOTL2, ANKHD1-EIF4EBP3, ANKMY2, ANKRD17, ANKRD46, ARF6, ARHGAP29, ARID4B, ARID5B, ARL4A,
ARMC1, ASPM, ATAD2, ATAD2B, ATG101, ATXN7, AUNIP, AURKA, BAG2, BAG5, BAMBI, BANP, BAZ2B, BCL10, BCL6, BICRAL, BIRC2, BLCAP, BLM, BMPR1A, BORA, BPTF, BRD2, BRD8, BRIP1,
BRIX1, BTBD3, BTG1, BUB1B, BYSL, C10orf88, C1orf174, C6orf47, CASP8AP2, CBLL1, CCDC59, CCNE1, CCNE2, CCNG2, CCNL1, CCP110, CDC42SE1, CDC7, CDCA4, CDK1, CDK7, CDK8, CDKN1B, CDR2, CDT1,
CDYL, CEBPB, CEBPZ, CENPA, CENPC, CENPQ, CEP192, CEP350, CEP72, CEP76, CGRRF1, CHD1, CHD7, CHD9, CHST15, CHSY1, CLK4, CLP1, CNOT2, COIL, CPSF7, CRKL, CROCCP2, CRTC3, CSTF1,
CSTF2T, CTCF, CYP1A1, CYP1B1, CYREN, DBF4, DBR1, DCLRE1B, DDIT4, DDX10, DDX31, DDX42, DKK1, DLEU1, DNAAF2, DNAJB1, DNAJB9, DPF2, DSG1, DTL, DTWD1, DUSP11, DUSP2, DYNC1LI1, DYRK1A,
DYRK2, E2F3, E2F6, E2F8, EED, EFNA1, EFNA4, EFNB2, EIF1B, EIF2AK3, EIF4A2, EIF4ENIF1, EIF5, ELF1, ELF2, EP300, ERI2, F8A1, FADD, FAM50B, FAM53C, FASTKD3, FASTKD5, FBXL14, FBXL5,
FBXO28, FBXO34, FBXO5, FBXW12, FCHSD2, FEM1B, FKBPL, FNBP1L, FNBP4, FOXA1, FOXJ3, FRAT1, FRAT2, FUT1, GABPB1, GARRE1, GATA3, GCC1, GEMIN4, GEMIN6, GFOD1, GGNBP2, GOLGA4, GOLPH3, GOLPH3L,
GPATCH2, GRHL2, GTF2E1, GTF2H2B, GTF2IRD1, GUSBP1, HAUS2, HAUS3, HDGFL2, HEATR6, HERPUD1, HILPDA, HINFP, HIVEP1, HJURP, HMGCR, HMGXB4, HOXC6, HPS5, HSPBAP1, ICE1, ID2, ID2B, ID3, IER2,
IER3, IER5, IFRD1, IMP3, INSIG1, INTS6, IP6K1, IP6K2, IPPK, IRAK1BP1, IRS1, IRS2, IRX5, ISG20L2, JADE1, JARID2, KANSL2, KAT7, KBTBD2, KDM2A, KDM3A, KEAP1, KIAA0492, KIF18A, KIF18B,
KIF23, KIF2A, KIN, KLF10, KLF11, KLHL9, KMT5B, KNOP1, KRCC1, LCMT2, LEMD3, LOC440353, LOC728980, LOC730390, LRCH3, LRIF1, LRRC8D, LSM8, MACIR, MAD2L1BP, MAGEF1, MAK16, MAML1, MAPK6, MARCHF7,
MBD5, MCL1, MCM10, MED13L, MED17, MED21, MED23, MED4, MED7, MEPCE, METTL18, MEX3C, MFAP1, MGAT2, MIEF1, MIS12, MKNK2, MNX1, MOSPD1, MPHOSPH10, MRFAP1L1, MRM2, MRM3, MRPL46, MRPS30,
MRTFB, MSL1, MSL2, MTERF1, MTERF3, MTF2, MTPAP, MYC, MYNN, NACA4P, NACC2, NAT1, NBPF11, NBPF15, NCK1, NCOA6, NDC80, NDEL1, NEIL3, NELFA, NET1, NFE2L2, NFIL3, NFKBIA, NIF3L1,
NOAZFP, NOC3L, NOL8, NOP2, NOTCH2NLA, NPIPB3, NR3C1, NRBF2, NRIP1, NSUN3, NUFIP1, NUP153, NUP62, NXT1, OBI1, OFD1, ORC2, OSBPL11, OSER1, OSR2, OXR1, OXSM, PALB2, PANK2, PARP2,
PAXBP1, PCGF1, PDGFA, PDS5B, PER2, PEX11B, PEX13, PHF3, PIGC, PLEKHF2, PLK2, PNRC2, POGK, POGZ, POLD3, POLG2, POLR1C, POLR1G, POLR3B, POP7, PPFIA1, PPM1B, PPM1D, PPP1R10, PPP1R3D,
PPP1R8, PPRC1, PRDM4, PRKRIP1, PRP4K, PTCD1, PTRH2, PUDP, PUM1, PUM2, PWP2, QTRT2, RAB11FIP2, RABGGTB, RABIF, RAD54B, RANBP6, RAP1GAP2, RAPGEF6, RASSF3, RBBP6, RBM15, RBM22, RBM23, RBM39,
RBM4B, RBM5, RBM7, RCHY1, RCL1, RCOR1, RDH14, RESF1, REV1, REV3L, RFC4, RGPD8, RHOB, RIC8B, RIOK2, RIOX1, RIPK4, RLF, RMI1, RND3, RNF103, RNF111, RNF113A, RNF138, RNF139,
RNF34, RNF38, RNF4, RNF43, RPL17P36, RPP14, RPP38, RRS1, RSBN1, RSF1, RSRC2, RYBP, S100PBP, SAC3D1, SALL2, SAP130, SART3, SCAF8, SCO2, SCYL3, SEC24B, SEMA4C, SERTAD2, SETD1B, SETD5,
SHOC2, SIAH1, SIAH2, SIRT1, SIRT7, SLBP, SLC19A2, SLC20A1, SLC25A32, SLC25A36, SLC30A1, SLC38A2, SLC61A1, SMC6, SMG1, SMG8, SMNDC1, SMURF1, SNRK, SOBP, SOS1, SOX4, SP3, SPEN, STAM,
STIL, STRN3, TAF4, TAF5, TAF7, TBC1D12, TBC1D30, TBCC, TBK1, TBP, TBPL1, TCF7L2, TEFM, TENT2, TENT4A, TEX10, TFAP2A, TFAP2C, TGIF1, TGIF2, TGS1, THAP10, THAP11, THUMPD1, TIGAR,
TIMM9, TIPARP, TLK2, TM2D3, TMEM11, TMEM131L, TMEM163, TMEM186, TMEM243, TMEM267, TMEM39A, TNFAIP8, TNFRSF1A, TOB1, TOB2, TOGARAM1, TOPBP1, TPTE, TRAPPC2, TRIB1, TRIB3, TRIM13, TRIM26, TRIM27, TRIM32,
TRIM33, TRIM36, TRIM52, TROAP, TRPS1, TSC22D1, TSEN2, TSKU, TSPYL4, TSPYL5, TTC4, TTK, TUBD1, TUFT1, TUT7, TXNIP, TYW2, UBC, UBE2G1, UBXN7, UGCG, UIMC1, UNC50, USP1, USP32P2,
USPL1, UTP14C, UVRAG, VANGL1, VCPKMT, VEZF1, VPS37C, WAC, WDR26, WDR43, WEE1, XBP1, YRDC, YTHDF1, YTHDF2, YTHDF3, ZBED5, ZBED8, ZBTB1, ZBTB10, ZBTB11, ZBTB24, ZBTB5, ZC3H4, ZCCHC10,
ZCCHC2, ZCCHC8, ZFAND5, ZFP36, ZHX2, ZIC1, ZKSCAN4, ZMIZ1, ZNF107, ZNF12, ZNF146, ZNF160, ZNF184, ZNF19, ZNF212, ZNF217, ZNF22, ZNF239, ZNF24, ZNF263, ZNF267, ZNF273, ZNF274, ZNF281, ZNF282,
ZNF302, ZNF410, ZNF43, ZNF432, ZNF468, ZNF544, ZNF587, ZNF611, ZNF623, ZNF654, ZNF665, ZNF7, ZNF764, ZNF85, ZNHIT6, ZZZ3

Study: GSE28662
